Gene set: Rickettsia prowazekii str. Rp22_human_endothelial cells_GDS3848_microbe:81
Species: Homo sapiens
Database: Enrichr library Microbe Perturbations from GEO
Study: GDS3848
Set type: genes differentially expressed after infection
Resource: http://www.ncbi.nlm.nih.gov/geo/

Up-regulated or higher (460):
CD44 TUFM MCM3 CMSS1 YIF1A NFKBIA IRX3 CEBPB LOC100505502 COX5B RAB15 ISG20 ACADVL PLAT PPIA DONSON KISS1R CASP4 SPATS2L DEK WDR45B NOP58 GNG11 GNG10 NOP10
PIGT SELENOW IMMT MRPS18B LINC01278 PSMB5 UQCRH CEP55 PSMA7 SCHIP1 COX6C BRI3 TBC1D13 CCZ1 CXCL1 DNAJC2 CCNB1 CTSL SQOR RANBP1 LYPD1 RNF11 TOMM5 TSFM COA3
REXO2 PGK1 HAUS1 NOP56 RELB JDP2 LINC02897 MRPS9 LARP6 CCT5 TBCA MED10 RARS1 LAMA4 NUF2 BTG3 DDX54 UBALD2 IL4R FOXB1 HLA-H GMPS SMC4 TIMM17A SAT2
SCCPDH SPHK1 ARL2BP OIP5 NELFE HIF1A COX7C PSORS1C2 EMC7 BZW1 XBP1 BAG1 NDC80 FRG1 PTX3 PNMA1 SQSTM1 GSTO1 PLK2 GGCT ITGB1BP1 PIP5K1C TCEAL4 PPP1R3C PSMD4
VDAC2 MSH6 PRNP HLA-A C6orf62 THOP1 CTNNB1 LDHA RPL36 TBCB CTDSP1 RABAC1 ACAA2 PPIL1 HMGB1 EMC4 TMEM14C TCF3 DNAJA1 RAD51 ANGPTL4 NBPF15 DCUN1D5 C11orf58 PSMA3
EVX1 BCL3 GDF15 FOXC2 TNFAIP1 KNSTRN DDX1 RB1 SEPTIN10 DNAJC9 LIMS3 ADA PUM3 PHB2 GLRX5 SLC34A3 LOC440461 NAE1 PSAT1 PPT1 TXNDC17 RRM1 TKT NDUFC1 MRPL19
B4GALT1 KIAA2012 FKBP2 MRPL22 CDK1 MRPL32 SF3A2 P3H2 NUP107 HSPA4 SEC11A CHAF1B ARF4 HSPH1 PSMG1 PWP1 MRPS24 USP9X UQCRFS1 ELOC FBN1 SYAP1 NUP62 TMEM132A RPL19P12
SH3GLB1 RGS10 ACAT1 CLNS1A PIM3 COX5A PLAU NDUFB4 TMEM205 EXOSC3 STRAP CLIC4 NDUFA6 SLC39A13 EFTUD2 RFC4 FANCG DSTN COL4A2 PDHA1 GUSB METAP2 TMEM191B MT1X MRPL9
C12orf57 NDUFS3 SNX5 AHCY LOC101928068 IK ODC1 TIMM13 GNL3 TRIB3 DAP3 ELP2 BRD7 CDKN3 PSMD7 TIMP2 CD9 UNC50 SURF4 PIGY TEK RAVER1 BZW2 CSE1L KIF23
SNHG1 PNP BHLHE23 PPP2R3C RPS4Y2 RNF149 USP16 MRPL41 PAIP2 PPP1R35 MET SCRN1 DLD CD4 GRB10 BLVRA SNX3 MGST3 THEM5 MCRIP1 UCHL1 GLRX3 MRFAP1L1 TAB2 HEBP1
EDF1 SNX6 PSMD3 RACGAP1 DDIT4 SMNDC1 NPIPB6 KLF2 CRLF1 PSMA1 HSF1 GPANK1 SNHG32 NEUROG1 LAMB1 NDUFA8 POU3F3 CEBPG HP1BP3 ZFPM1 RAP1B RPL22L1 PTPRK HACL1 CLTA
PHLDA2 NDUFB9 TOMM7 RMI1 PALM2AKAP2 ZWINT BRIX1 TMEM106C FAM162A KRT10 RPSAP52 NDUFB8 PSMD14 SNRPD3 NDUFB6 CAVIN3 GCN1 CDCA8 RTCB ASNS PTGES3 CCT6A PRDX6 COPRS ECI1
DPM1 MLH1 WASH2P NCOR2 TPM1 HERPUD1 HNRNPC FANCE CLPP TIPARP ISCA2 LBR ATXN2L DAZAP2 SGK1 KXD1 TAF9 SAE1 MED4 HNRNPA2B1 RHEB METRNL ISCU EZH2 MRFAP1
CCZ1B HLA-E HADHB PEPD SNRPF CHAC1 TBCE MMADHC HMMR OPTN PGRMC2 C1QBP CUTA ATP13A3 MT1B RWDD1 CFL1P1 MRPL47 UBE2E3 PSMA5 PPDPF SLC20A1 USP1 MARS1 MRPS34
JUNB PSMC2 GTF3C6 TIMCC RACK1 PMPCB TAP1 RAD21 CDT1 RPS4Y1 IFITM3 ZSCAN10 PRCP SF3B5 TBC1D10B TNFAIP2 ZNF598 LDHB UPF1 THBD TSPAN3 SQLE TXNL1 MT1H TMX1
SUGT1 FTL EIF3J MFN2 SLC25A24 RPL29 NCSTN HAUS8 SOX17 LRP3 MRPL18 ISG15 DDX27 HAT1 PCNA UBXN1 CHP1 PSMA2 HNRNPDL ATP1B3 UCN2 PPP2CB GBE1 PLK1 CCT2
ILF2 CHSY1 MT1A EIF3M TXNIP GRK5 NUP205 EXOC3L2 GMNN LIMA1 GADD45B COPS3 SMN1 CMTM3 GPN1 VKORC1 CRHR2 TMEM123 ABR TAF7 CLTC USP39 HMOX1 DROSHA MAFG-AS1
CAPG PARP1 FKBP3 TYMS NPC2 NOP16 IER3 CRLS1 PDLIM4 PDCD6 PRDX4 CCL2 LOXL2 EIF3K TDP2 TARS1 GADD45A DERA SRPRA PCNP CIT HCLS1 PYCR1 NMT1 MT1L
NOTCH2 PSMC1 BRD2 UQCRC2 PHPT1 NKX1-2 SCYL1 NCAPG CDCA5 AKR7A2

Down-regulated or lower (140):
- COX6A2 (cytochrome c oxidase subunit 6A2)
- H3-4 (H3.4 histone, cluster member)
- OGFR (opioid growth factor receptor)
- MYL6 (myosin light chain 6)
- MARCKS (myristoylated alanine rich protein kinase C substrate)
- LGALS1 (galectin 1)
- RPS24 (ribosomal protein S24)
- NBPF19 (NBPF member 19)
- IGFBP7 (insulin like growth factor binding protein 7)
- GSTP1 (glutathione S-transferase pi 1)
- RPL36A (ribosomal protein L36a)
- EPOP (elongin BC and polycomb repressive complex 2 associated protein)
- H4C2 (H4 clustered histone 2)
- TRMT5 (tRNA methyltransferase 5)
- KPNA2 (karyopherin subunit alpha 2)
- GPX1 (glutathione peroxidase 1)
- MYL12B (myosin light chain 12B)
- SRSF3 (serine and arginine rich splicing factor 3)
- NNMT (nicotinamide N-methyltransferase)
- DNM1P35 (dynamin 1 pseudogene 35)
- FHL2 (four and a half LIM domains 2)
- TGFBI (transforming growth factor beta induced)
- BTBD6 (BTB domain containing 6)
- RPS23 (ribosomal protein S23)
- RPS18 (ribosomal protein S18)
- RPL27 (ribosomal protein L27)
- RPS11 (ribosomal protein S11)
- RPL38 (ribosomal protein L38)
- ALPK1 (alpha kinase 1)
- HSP90AA4P (heat shock protein 90 alpha family class A member 4, pseudogene)
- TUBA1A (tubulin alpha 1a)
- ANAPC11 (anaphase promoting complex subunit 11)
- CCT4 (chaperonin containing TCP1 subunit 4)
- IFITM5 (interferon induced transmembrane protein 5)
- RPS4X (ribosomal protein S4 X-linked)
- SNORA7A (small nucleolar RNA, H/ACA box 7A)
- HLA-B (major histocompatibility complex, class I, B)
- HLA-G (major histocompatibility complex, class I, G)
- TUBA1B (tubulin alpha 1b)
- PHOX2A (paired like homeobox 2A)
- RPLP2 (ribosomal protein lateral stalk subunit P2)
- MT2A (metallothionein 2A)
- RPLP0P2 (ribosomal protein lateral stalk subunit P0 pseudogene 2)
- PSMB4 (proteasome 20S subunit beta 4)
- CAPN2 (calpain 2)
- EBNA1BP2 (EBNA1 binding protein 2)
- TPSG1 (tryptase gamma 1)
- FLJ22184
- VIM (vimentin)
- RPS29 (ribosomal protein S29)
- EIF1 (eukaryotic translation initiation factor 1)
- HES7 (hes family bHLH transcription factor 7)
- HLA-J (major histocompatibility complex, class I, J (pseudogene))
- UBC (ubiquitin C)
- TUBA1C (tubulin alpha 1c)
- RPL26 (ribosomal protein L26)
- CD63 (CD63 molecule)
- RPL32 (ribosomal protein L32)
- TMSB4X (thymosin beta 4 X-linked)
- RPS25 (ribosomal protein S25)
- RPL13AP3 (ribosomal protein L13a pseudogene 3)
- DBI (diazepam binding inhibitor, acyl-CoA binding protein)
- MYL12A (myosin light chain 12A)
- RPS16 (ribosomal protein S16)
- HSP90AA1 (heat shock protein 90 alpha family class A member 1)
- RPS12 (ribosomal protein S12)
- RPS10P7 (ribosomal protein S10 pseudogene 7)
- SEM1 (SEM1 26S proteasome subunit)
- RPS8 (ribosomal protein S8)
- RPS17 (ribosomal protein S17)
- HSPA1A (heat shock protein family A (Hsp70) member 1A)
- LBX1 (ladybird homeobox 1)
- TUBB6 (tubulin beta 6 class V)
- H2AX (H2A.X variant histone)
- RPS20 (ribosomal protein S20)
- HLA-C (major histocompatibility complex, class I, C)
- SLC25A3 (solute carrier family 25 member 3)
- LMNA (lamin A/C)
- GPR150 (G protein-coupled receptor 150)
- CACNA1I (calcium voltage-gated channel subunit alpha1 I)
- ACTN1 (actinin alpha 1)
- RPS2P32 (ribosomal protein S2 pseudogene 32)
- SYCE1L (synaptonemal complex central element protein 1 like)
- HMGN2P46 (high mobility group nucleosomal binding domain 2 pseudogene 46)
- RPS21 (ribosomal protein S21)
- RPL19 (ribosomal protein L19)
- MIF (macrophage migration inhibitory factor)
- LOC644936 (actin beta pseudogene)
- CDC42EP5 (CDC42 effector protein 5)
- LCE5A (late cornified envelope 5A)
- RPLP0 (ribosomal protein lateral stalk subunit P0)
- GRN (granulin precursor)
- RPL36AL (ribosomal protein L36a like)
- RPL41 (ribosomal protein L41)
- NIBAN2 (niban apoptosis regulator 2)
- ANXA1 (annexin A1)
- IGFBP2 (insulin like growth factor binding protein 2)
- CKS2 (CDC28 protein kinase regulatory subunit 2)
- H3-5 (H3.5 histone)
- NME2 (NME/NM23 nucleoside diphosphate kinase 2)
- PTTG1 (PTTG1 regulator of sister chromatid separation, securin)
- GPR153 (G protein-coupled receptor 153)
- TK1 (thymidine kinase 1)
- HCN4 (hyperpolarization activated cyclic nucleotide gated potassium channel 4)
- RPL11 (ribosomal protein L11)
- ILDR1 (immunoglobulin like domain containing receptor 1)
- S100A6 (S100 calcium binding protein A6)
- RPL8 (ribosomal protein L8)
- PODXL (podocalyxin like)
- GALR3 (galanin receptor 3)
- RPL35A (ribosomal protein L35a)
- RPS27 (ribosomal protein S27)
- LCE1D (late cornified envelope 1D)
- SELENOH (selenoprotein H)
- ACTG1 (actin gamma 1)
- HMGB2 (high mobility group box 2)
- HCN2 (hyperpolarization activated cyclic nucleotide gated potassium and sodium channel 2)
- ANKK1 (ankyrin repeat and kinase domain containing 1)
- H4C13 (H4 clustered histone 13)
- RPS6 (ribosomal protein S6)
- GRIN2D (glutamate ionotropic receptor NMDA type subunit 2D)
- ATP5IF1 (ATP synthase inhibitory factor subunit 1)
- SRP14 (signal recognition particle 14)
- ARPC2 (actin related protein 2/3 complex subunit 2)
- CYP51A1-AS1 (CYP51A1 antisense RNA 1)
- RPLP1 (ribosomal protein lateral stalk subunit P1)
- DLGAP3 (DLG associated protein 3)
- H4C3 (H4 clustered histone 3)
- RPS6P6 (ribosomal protein S6 pseudogene)
- OAZ1 (ornithine decarboxylase antizyme 1)
- RPL37A (ribosomal protein L37a)
- ANXA2 (annexin A2)
- SNORA78 (small nucleolar RNA, H/ACA box 78)
- UBB (ubiquitin B)
- GAPDH (glyceraldehyde-3-phosphate dehydrogenase)
- UTS2R (urotensin 2 receptor)
- RPS15 (ribosomal protein S15)
- ZNF579 (zinc finger protein 579)
- EIF3A (eukaryotic translation initiation factor 3 subunit A)
- QSOX1 (quiescin sulfhydryl oxidase 1)
